Organism: Homo sapiens
Source: Enrichr library RNAseq Automatic GEO Signatures Human
Set type: genes differentially expressed between conditions of a GEO RNA-seq study

Up-regulated or higher (250):
ABHD2, ABHD4, AC009022.1, ACSL1, ACSS1, AGR3, AGT, AHRR, ALDH3B1, ALDH6A1, AMY1A, AMY2B, ANGPT1, APC2, ATP8A1, B3GALT4, BACH2, BCAS1, BCAT1, BMF, C1orf21, C4orf33, CACFD1, CASTOR3P, CCDC152,
CCDC6, CCDC80, CCDC92, CCN1, CCN5, CD24, CD47, CD9, CDKN1A, CFLAR, CLDN3, CLIC5, CLINT1, CLU, COXFA4L3, CREBBP, CSPG4, CTSS, CYP1A1, CYP1B1, DCAF8, DENND3, DSP, ECEL1P2, EME2,
ENDOV, ENPP4, ENTREP1, EPB41L4B, EPHX2, ERBB2, ERBB3, ERMAP, EYA1, FAM171B, FBXL16, FBXL17, FBXO32, FGF9, FOXD4L5, FOXN3, FZD5, GBP2, GDPD3, GLB1, GLCCI1, GLUL, GMPR2, GNG7, GOLGA5,
GPNMB, GRAMD2A, GSN, GTF2H2C, GTF2IP4, GTF2IRD1P1, GULP1, H1-2, H2AC18, H2AC19, H2AC25, H2AC6, H2BC18, H2BC21, H2BC5, H3C10, H4C11, H4C15, H4C8, HDLBP, HEXIM1, HLA-E, ID2, ID3, ID4,
IKZF2, ING4, INHBB, INPP4A, ITPKC, JDP2, KLHDC2, KLHDC8B, KLHL24, KLHL41, KLK8, KRT10-AS1, LAMB2, LAMP2, LFNG, LMBRD1, LRRC4, LURAP1L, LYN, MAFB, MAGED1, MAGED2, MAGEH1, MAN2A1, MAP2,
MARCHF3, MARVELD2, MECOM, MEF2C, MEGF10, METRNL, MFSD6, MIA2, MIEN1, MOB3B, MTHFR, MTURN, MUC1, MUC15, MUC20, MYH14, MYLIP, MYO6, NBEA, NEBL, NEU1, NFE2, NFIB, NMRK1, NR2F2,
OCLN, OSBP, OTOR, PARM1, PBXIP1, PCDH7, PCDHA1, PCP4L1, PDPR, PDXDC1, PEX39, PHLPP1, PIK3IP1, PLCG2, PLEKHA5, PLEKHA7, PLEKHS1, PNMT, POT1, PPARA, PPIC, PPL, PRICKLE1, PRMT2, PRR15L,
PRSS23, PSCA, PTPRF, PXK, RAB11FIP1, RAB11FIP4, RAB15, RAB24, RAB3D, RABGAP1, RCC1, RHOBTB3, RNF144B, RNF170, RNPC3, RORC, RP11-574K11.31, RPRM, RRAGC, RSRP1, SDF2, SDR39U1, SELENBP1, SEZ6L2, SH3BP5,
SHOC1, SLC13A3, SLC17A5, SLC22A15, SLC2A12, SLC35A2, SLC35D2, SLC37A1, SLC39A7, SMIM14, SMPD1, SNX6, SP1, SPACA6, SSBP2, ST6GALNAC2, STBD1, STEAP3, STOX1, SYNRG, TACSTD2, TBC1D1, TBC1D9, THEMIS2, THSD7A,
TJP3, TLE4, TM7SF2, TMEM106B, TMEM120A, TMEM245, TMEM43, TMEM79, TMEM87A, TMPRSS2, TMUB2, TPPP3, TRIM38, TRIM4, TSC1, UBL3, UBTD1, URGCP-MRPS24, VAV3, VPS37B, VTCN1, YIPF5, ZFP36L2, ZMAT3, ZNF117

Down-regulated or lower (250):
HMGB1P5, TUBA1B, DHCR24, RUMY4, TMPO, ANGPTL4, FOXA2, KPNA2, ITFG2, HMGB1, ENO1, MCM2, SNRPG, CDC45, BLM, NDC80, NOP56, SACK1D, CLDN10, CENPE, INSIG1, CIP2A, DSCC1, H4C3, SPC24,
SAPCD2, NECTIN1, SNRPF, AREG, NCAPH, HMGB2, LSM4, EGR1, HSPE1, MCM7, MCM10, TUBB, VRK1, CDKN3, CDCA3, GDF15, ARHGAP11A, NETO2, FABP5, BIRC5, GINS1, TRIM59, KIF23, E2F1, TEDC2,
MCM8, PDE9A, CDCA4, JPT1, FHL2, PIMREG, CTNNB1, MCM6, TCF19, TUBA4A, UBE2T, SMC1A, CX3CL1, GTSE1, CENPW, PBK, FANCI, CCNA2, GALNT6, AKAP12, POC1A, ATAD2, CDK2, SPAG5, KIF14,
AURKB, HES1, AURKA, TUBA1A, GINS2, CDCA8, FARSB, SKA2, NASP, MAD2L1, FEN1, CTPS1, PSIP1, RNASEH2A, HELLS, TPX2, KIF4A, NUSAP1, MKI67, TICRR, TUBB4B, PTTG1, JAG1, IER3, H2AX,
SLC7A11, LMNB1, FANCA, LRP8, ARL4C, UBE2C, TRIP13, SHCBP1, WDR76, ACOX2, CDT1, PAQR4, ITGA2, TMEM156, MCM3, CSE1L, ANLN, SH3KBP1, EREG, FADS2, PHF19, UCK2, CDCA5, ADAM8, CHAF1A,
GOT1, BRI3BP, ZNF695, SACK1A, TNFAIP8, TCOF1, KRABD1, UBE2S, POLD3, CEP78, MELK, MYBL2, MPHOSPH6, GALNT10, FAM216A, ZWILCH, POLA2, RMI2, SMC1B, CDC25A, HJURP, NKD2, PHLDA2, NCAPG2, DUSP5,
SMAD3, TYMS, RRM2, RRM1, CCNB1, WDR77, RUMY1, HMGA2, HSP90AA1, ANKRD36C, NUF2, HSPA8, LRRCC1, KRT18, SRPX2, SPDL1, ETV1, PAICS, RANBP1, MYEOV, TK1, TUBA1C, PCNA, TNFRSF10A, KIF20A,
TOP2A, KIF11, ZWINT, CKS1B, CMSS1, PHLDA1, NCAPG, HNRNPA2B1, CIMIP2A, FDPS, MCM4, BUB1B, PLK4, ASPM, NKX1-2, RGS17, PCLAF, DLGAP5, CKAP2L, LDLR, CLSPN, TCIM, RAD51, KIF15, STMN1,
RANGAP1, SMC4, CHRNA5, UPP1, TFRC, CYCS, FDFT1, DUSP4, CDK1, CEP152, FOSL1, CENPA, TUBB2B, WDHD1, NT5E, CDCA7, DUSP6, COL8A1, SLCO4A1, BRCA1, RAB27A, MCM5, KIF2C, PRR11, CCND1,
LSMEM2, LMNB2, PRC1, CENPF, RAD51C, CDCA2, RAD51AP1, KIF18B, POLA1, ETV5, ETV4, SRSF2, CDC6, SGO1, CENPU, TIMELESS, TXNDC17, NME1, MVK, HMGB3, PYGL, LTO1, MND1, HSPH1, PKMYT1

Gene set: Krasg12C Produces Driver-Limited Collateral GSE130616 3
Study: GSE130616
